CPC005 MCF7 6H-marmesin-10.0
Homo sapiens, Enrichr library LINCS L1000 Chem Pert

Set type: genes differentially expressed after treatment with a drug or compound
Resource: https://clue.io/

Up-regulated or higher (22):
- BRD3OS (BRD3 opposite strand)
- CACNA1I (calcium voltage-gated channel subunit alpha1 I)
- DTX2 (deltex E3 ubiquitin ligase 2)
- FUBP1 (far upstream element binding protein 1)
- IL16 (interleukin 16)
- NALF2 (NALCN channel auxiliary factor 2)
- NPEPL1 (aminopeptidase like 1)
- NQO2 (N-ribosyldihydronicotinamide:quinone dehydrogenase 2)
- PGAM1 (phosphoglycerate mutase 1)
- PKLR (pyruvate kinase L/R)
- PPFIBP2 (PPFIB scaffold protein 2)
- PPP1R14B (protein phosphatase 1 regulatory inhibitor subunit 14B)
- REEP4 (receptor accessory protein 4)
- RPA1 (replication protein A1)
- RPL18 (ribosomal protein L18)
- RPS6KB1 (ribosomal protein S6 kinase B1)
- RREB1 (ras responsive element binding protein 1)
- SOX11 (SRY-box transcription factor 11)
- TRAM2 (translocation associated membrane protein 2)
- WSB2 (WD repeat and SOCS box containing 2)
- ZSWIM1 (zinc finger SWIM-type containing 1)
- ZWINT (ZW10 interacting kinetochore protein)

Down-regulated or lower (5):
- INHBE (inhibin subunit beta E)
- ARHGAP25 (Rho GTPase activating protein 25)
- FERMT2 (FERM domain containing kindlin 2)
- ATP2B1 (ATPase plasma membrane Ca2+ transporting 1)
- DYRK1B (dual specificity tyrosine phosphorylation regulated kinase 1B)
